Gene set: tomatidine-2746
Species: Homo sapiens
Database: Harmonizome dataset CMAP Signatures of Differentially Expressed Genes for Small Molecules
Set type: small molecule perturbation
Association: gene-small molecule associations by differential expression of gene following small molecule perturbation
Measurement: gene expression by microarray

Increased expression (100):
- ACADS (acyl-CoA dehydrogenase short chain)
- ADRB2 (adrenoceptor beta 2)
- ARVCF (ARVCF delta catenin family member)
- ATF6B (activating transcription factor 6 beta)
- ATPAF2 (ATP synthase mitochondrial F1 complex assembly factor 2)
- BTN2A3P (butyrophilin subfamily 2 member A3, pseudogene)
- BUB1 (BUB1 mitotic checkpoint serine/threonine kinase)
- CA4 (carbonic anhydrase 4)
- CACNG1 (calcium voltage-gated channel auxiliary subunit gamma 1)
- CAPN5 (calpain 5)
- CCDC57 (coiled-coil domain containing 57)
- CCDC69 (coiled-coil domain containing 69)
- CD160 (CD160 molecule)
- CD70 (CD70 molecule)
- CDC14B (cell division cycle 14B)
- CERS4 (ceramide synthase 4)
- CLCA1 (chloride channel accessory 1)
- COL5A1 (collagen type V alpha 1 chain)
- CRAT (carnitine O-acetyltransferase)
- CRTC1 (CREB regulated transcription coactivator 1)
- CTSF (cathepsin F)
- CYP2C9 (cytochrome P450 family 2 subfamily C member 9)
- DENND5B (DENN domain containing 5B)
- DICER1 (dicer 1, ribonuclease III)
- DMTN (dematin actin binding protein)
- DOK4 (docking protein 4)
- EPM2A (EPM2A glucan phosphatase, laforin)
- FAM184A (family with sequence similarity 184 member A)
- FBXO41 (F-box protein 41)
- FBXW10B (F-box and WD repeat domain containing 10B)
- FN1 (fibronectin 1)
- G3BP1 (G3BP stress granule assembly factor 1)
- GADD45GIP1 (GADD45G interacting protein 1)
- GIMAP6 (GTPase, IMAP family member 6)
- GPC3 (glypican 3)
- GPR15 (G protein-coupled receptor 15)
- H3C7 (H3 clustered histone 7)
- HAB1
- HLA-DPA1 (major histocompatibility complex, class II, DP alpha 1)
- HOXB2 (homeobox B2)
- ICA1 (islet cell autoantigen 1)
- IL11 (interleukin 11)
- IL1RN (interleukin 1 receptor antagonist)
- IRF2BP1 (interferon regulatory factor 2 binding protein 1)
- IRF4 (interferon regulatory factor 4)
- KANK1 (KN motif and ankyrin repeat domains 1)
- KCNH2 (potassium voltage-gated channel subfamily H member 2)
- LHX2 (LIM homeobox 2)
- LRRC14 (leucine rich repeat containing 14)
- MADCAM1 (mucosal vascular addressin cell adhesion molecule 1)
- MAP4K2 (mitogen-activated protein kinase kinase kinase kinase 2)
- MAPK14 (mitogen-activated protein kinase 14)
- MARK4 (microtubule affinity regulating kinase 4)
- MLLT10 (MLLT10 histone lysine methyltransferase DOT1L cofactor)
- MR1 (major histocompatibility complex, class I-related)
- MST1 (macrophage stimulating 1)
- MUC5AC (mucin 5AC, oligomeric mucus/gel-forming)
- MYL10 (myosin light chain 10)
- MZF1 (myeloid zinc finger 1)
- NCR2 (natural cytotoxicity triggering receptor 2)
- NHERF2 (NHERF family PDZ scaffold protein 2)
- NME5 (NME/NM23 family member 5)
- NRN1 (neuritin 1)
- OXCT2 (3-oxoacid CoA-transferase 2)
- PCDH12 (protocadherin 12)
- PCDHGA10 (protocadherin gamma subfamily A, 10)
- PDE6B (phosphodiesterase 6B)
- PIGQ (phosphatidylinositol glycan anchor biosynthesis class Q)
- PIGR (polymeric immunoglobulin receptor)
- PLEKHF1 (pleckstrin homology and FYVE domain containing 1)
- POLL (DNA polymerase lambda)
- RBFOX1 (RNA binding fox-1 homolog 1)
- RIMS3 (regulating synaptic membrane exocytosis 3)
- RORC (RAR related orphan receptor C)
- RPL37A (ribosomal protein L37a)
- RPL38 (ribosomal protein L38)
- RPS11 (ribosomal protein S11)
- RUNX1 (RUNX family transcription factor 1)
- S100A12 (S100 calcium binding protein A12)
- S100A9 (S100 calcium binding protein A9)
- SH2D3A (SH2 domain containing 3A)
- SLC13A3 (solute carrier family 13 member 3)
- SPSB3 (splA/ryanodine receptor domain and SOCS box containing 3)
- ST7L (suppression of tumorigenicity 7 like)
- SYDE1 (synapse defective Rho GTPase activating protein 1)
- SYNC (syncoilin, intermediate filament protein)
- TBX19 (T-box transcription factor 19)
- TCF7L2 (transcription factor 7 like 2)
- TMC6 (transmembrane channel like 6)
- TNFRSF14 (TNF receptor superfamily member 14)
- TPM2 (tropomyosin 2)
- TRBC1 (T cell receptor beta constant 1)
- UPK3B (uroplakin 3B)
- VIM (vimentin)
- VPS37A (VPS37A subunit of ESCRT-I)
- XDH (xanthine dehydrogenase)
- ZC3H7B (zinc finger CCCH-type containing 7B)
- ZER1 (zyg-11 related cell cycle regulator)
- ZFP36L2 (ZFP36 like 2 zinc finger CCCH-type)
- ZNF592 (zinc finger protein 592)

Decreased expression (100):
ABHD3, AEN, AHDC1, AIRIM, ARB2A, ASB6, AUNIP, BICRA, BMP4, C10orf88, C1orf159, CALCOCO1, CASD1, CBX7, CCNE1, CLASP1, CRISPLD2, DAPP1, DHX57, DNAL4, E2F8, EEF2KMT, EHHADH, EPHA2, ERCC3,
FBXL2, FMO4, FPGS, GALNT14, GBP2, GLCE, GTF2E1, HIRA, HOXC11, HSD17B1, IRF6, KATNBL1, KCNK15, KCNS3, KLHL26, LRP3, LYPD1, MAGI1, MANBA, MAP3K2, MFSD11, MITF, MNS1, MPI, MYO19,
NEAT1, NEIL3, NHEJ1, NPY1R, P3H4, PARD6A, PARP16, PCDHA6, PCDHB3, PGPEP1, PHACTR4, PHC1, PIGZ, PMCH, POLR1HASP, PPIP5K1, PUS7L, RAB23, RAB32, RAD51AP1, RASSF1, RBM7, RHPN1-AS1, RIC8B, RPIA,
RPS6KC1, SEMA4D, SH3YL1, SLC25A40, SLC35F6, SMAD7, SNHG3, SQOR, STK16, STRN, TBC1D12, TCTA, TDP1, THBS3, TMSB15B, TNKS2, TRPC4AP, UBQLN4, VASH2, VPS54, WDR76, ZKSCAN3, ZNF282, ZNF324, ZNF668
